Set: CPC006 PC3 24H-ci 976-80.0
Species: Homo sapiens
Database: Enrichr library LINCS L1000 Chem Pert
Set type: genes differentially expressed after treatment with a drug or compound
Resource: https://clue.io/

Up-regulated or higher (27):
AASS, ADH5, ADSL, ANXA2P2, ARHGAP28, ATF1, ATF2, BAIAP3, BTF3P11, C2CD5, CACYBP, CCND1, CCR9, CHRNG, CRTC3, CRY2, CYP2W1, FSHB, GRID2, HNRNPH3, ITM2B, LDB3, NEU2, PTK2B, RAP1GAP,
SNCA, STX1A

Down-regulated or lower (6):
PPP1CC, LRP10, TRAM2, SERPINA6, ITGB4, CCND3
